Gene set: PRPS1L1
Species: Homo sapiens
Database: Harmonizome dataset CM4AI KOLF21J CRISPRi Gene Perturbation Atlas
Description: phosphoribosyl pyrophosphate synthetase 1-like 1. This intronless gene is specifically expressed in the testis, and encodes a protein that is highly homologous to the two subunits of phosphoribosylpyrophosphate synthetase encoded by human X-linked genes, PRPS1 and PRPS2. These enzymes convert pyrimidine, purine or pyridine bases to the corresponding ribonucleoside monophosphates. In vitro transcription/translation and site-directed mutagenesis studies indicate that translation of this mRNA initiates exclusively at a non-AUG (ACG) codon. [provided by RefSeq, Jul 2008] (NCBI Entrez Gene Database, 221823)
Set type: gene perturbation
Association: gene-gene perturbation associations by differential expression of gene A following perturbation of gene B
Measurement: gene expression by RNA-seq

Increased expression (183):
MFAP4 SV2C LRRC43 S1PR5 SPMAP2L AMDHD1 TMEM86B CLCNKB LOXL4 ACADL SPDEF ST8SIA4 PAX5 FAM9B CD300A C2CD4B MEI1 DNAAF19 VAV1 SPDYE12 PCDHGB3 NOD2 POU2AF2 SMIM43 MYBPC1
SOX14 TM4SF1 CRB1 TMEM176B PLIN4 SCN2B UCN NR1H4 MAG UPK3B OR10A2 KHDC3L GLRA3 GMFG CA7 TCAF2 MYOM3 FLI1 ASPA SCNN1G LRG1 CIMIP2C WASL-DT ADAM33 PRRT1B
PAX3 H4C15 KCNJ4 UPK3A SRL ZAR1L ABCB11 GATA4 RTL5 ABO OR51M1 WNT16 TMPRSS4 ABCC12 APOBEC3H RSPH4A PDC CCDC198 GOT2 SIM1 STYXL2 OOSP1 CPLANE2 PGLYRP1 LY6L
ZNF99 TBX20 ARL5C TEX101 TRIM67 SEPTIN12 DNAAF6 RAB11FIP5 SCN10A MEOX2 OR2AT4 CXCL16 MEIOSIN MYH15 GJD4 CCN6 KCNE4 UTS2R PMP2 SMIM22 SLC40A1 OR4D2 ZMYND10 TMIGD2 PGR
SLITRK1 LYPD8 GCM1 LAMP3 TRPM5 TOMM40L MSMP SNTN ANKRD2 G0S2 ENDOU KIFC3 RBM24 PCDH12 CCDC179 SHISA8 CD53 HAVCR1 LAIR1 ACSBG2 AMOTL1 HHLA2 AQP9 DQX1 SPIRE2
SLC13A3 RAD21L1 AKR1B15 TMEM156 ALLC NPY2R EPHB4 STEAP4 RTP4 CYP7A1 NT5C1B DRC1 RSPH1 FAM216B B3GNT7 SPEN TBATA NUDT18 GOLGA8R LGI1 ZBTB39 PCDHGA12 DEAF1 LMX1A FRMPD2
FGF10 PADI6 NXF3 GCSAML OR52I2 NLRP3 NLRP9 CD101 ICAM2 RAB6C ADAM18 RASA4B GRP HES3 RBP7 IER5 TTLL2 KLF10 JAKMIP3 RAMP1 RASGRF1 ALDH1L1 GLYCTK PTGER4 PEX12
INHBA CMBL PLS1 ERG28 DCTN6 FILIP1 GALNT17 MRPL38

Decreased expression (73):
- MLLT6 (MLLT6, PHD finger containing)
- DPM3 (dolichyl-phosphate mannosyltransferase subunit 3, regulatory)
- BRME1 (break repair meiotic recombinase recruitment factor 1)
- TRIM17 (tripartite motif containing 17)
- NUDT8 (nudix hydrolase 8)
- SLC37A2 (solute carrier family 37 member 2)
- C11orf52 (chromosome 11 open reading frame 52)
- KAT2A (lysine acetyltransferase 2A)
- DMWD (DM1 locus, WD repeat containing)
- C2CD2L (C2CD2 like)
- MST1R (macrophage stimulating 1 receptor)
- KLHL35 (kelch like family member 35)
- MEP1B (meprin A subunit beta)
- CPNE8-AS1 (CPNE8 antisense RNA 1)
- NPIPB12 (nuclear pore complex interacting protein family member B12)
- H3C12 (H3 clustered histone 12)
- PSPN (persephin)
- MT3 (metallothionein 3)
- COG3 (component of oligomeric golgi complex 3)
- MIP (major intrinsic protein of lens fiber)
- MEDAG (mesenteric estrogen dependent adipogenesis)
- CIROZ (ciliated left-right organizer protein containing ZP-N domains)
- TSKS (testis specific serine kinase substrate)
- CHAD (chondroadherin)
- SLC27A6 (solute carrier family 27 member 6)
- P2RX7 (purinergic receptor P2X 7)
- FAM209B (family with sequence similarity 209 member B)
- NPPA (natriuretic peptide A)
- C4orf51 (chromosome 4 open reading frame 51)
- RUMY3 (RUMY family member 3)
- SPATA9 (spermatogenesis associated 9)
- EPHA10 (EPH receptor A10)
- NUTM2B (NUT family member 2B)
- ADAP1 (ArfGAP with dual PH domains 1)
- LSMEM1 (leucine rich single-pass membrane protein 1)
- CLPSL1 (colipase like 1)
- MARF1 (meiosis regulator and mRNA stability factor 1)
- MLLT11 (MLLT11 transcription factor 7 cofactor)
- PLD5 (phospholipase D family member 5)
- DESI1 (desumoylating isopeptidase 1)
- KLHDC4 (kelch domain containing 4)
- TTYH2 (tweety family member 2)
- CALD1 (caldesmon 1)
- KLHDC8B (kelch domain containing 8B)
- PPP1R1A (protein phosphatase 1 regulatory inhibitor subunit 1A)
- SLC41A1 (solute carrier family 41 member 1)
- LIMK1 (LIM domain kinase 1)
- WDR73 (WD repeat domain 73)
- PITPNM2 (phosphatidylinositol transfer protein membrane associated 2)
- ZNF407 (zinc finger protein 407)
- KLHL11 (kelch like family member 11)
- CERCAM (cerebral endothelial cell adhesion molecule)
- C3orf49 (chromosome 3 open reading frame 49)
- GLT8D1 (glycosyltransferase 8 domain containing 1)
- DPP6 (dipeptidyl peptidase like 6)
- ANXA9 (annexin A9)
- STARD4 (StAR related lipid transfer domain containing 4)
- DDX19B (DEAD-box helicase 19B)
- NOC3L (NOC3 like DNA replication regulator)
- MICALL2 (MICAL like 2)
- NPIPA2 (nuclear pore complex interacting protein family member A2)
- SGSM3 (small G protein signaling modulator 3)
- VAMP3 (vesicle associated membrane protein 3)
- ATP2A2 (ATPase sarcoplasmic/endoplasmic reticulum Ca2+ transporting 2)
- AP3S2 (adaptor related protein complex 3 subunit sigma 2)
- NUP62CL (nucleoporin 62 C-terminal like)
- TEPSIN (TEPSIN adaptor related protein complex 4 accessory protein)
- WSCD2 (WSC domain sialate O sulfotransferase 2)
- MORC3 (MORC family CW-type zinc finger 3)
- GCAT (glycine C-acetyltransferase)
- SEC24A (SEC24 homolog A, COPII component)
- TMEM43 (transmembrane protein 43)
- MYH10 (myosin heavy chain 10)
